Organism: Homo sapiens
Source: Enrichr library LINCS L1000 Chem Pert
Set type: genes differentially expressed after treatment with a drug or compound
Resource: https://clue.io/

Up-regulated or higher (28):
- ACSF2 (acyl-CoA synthetase family member 2)
- ALDH3A1 (aldehyde dehydrogenase 3 family member A1)
- AOX1 (aldehyde oxidase 1)
- APOE (apolipoprotein E)
- APOF (apolipoprotein F)
- ARHGAP25 (Rho GTPase activating protein 25)
- ARPC2 (actin related protein 2/3 complex subunit 2)
- BET1 (Bet1 golgi vesicular membrane trafficking protein)
- BHLHE40 (basic helix-loop-helix family member e40)
- CA4 (carbonic anhydrase 4)
- CEP72 (centrosomal protein 72)
- COG2 (component of oligomeric golgi complex 2)
- COL1A2 (collagen type I alpha 2 chain)
- CPOX (coproporphyrinogen oxidase)
- CREB1 (cAMP responsive element binding protein 1)
- DLEC1 (DLEC1 cilia and flagella associated protein)
- DNAI2 (dynein axonemal intermediate chain 2)
- FN1 (fibronectin 1)
- H2BC8 (H2B clustered histone 8)
- HDAC6 (histone deacetylase 6)
- HTRA1 (HtrA serine peptidase 1)
- INO80B (INO80 complex subunit B)
- ITGA2 (integrin subunit alpha 2)
- ITGA2B (integrin subunit alpha 2b)
- KBTBD2 (kelch repeat and BTB domain containing 2)
- PPFIBP2 (PPFIB scaffold protein 2)
- WASHC3 (WASH complex subunit 3)
- ZXDB (zinc finger X-linked duplicated B)

Down-regulated or lower (57):
ABCD3, ACSL5, ADH5, AMOT, APC2, ARFRP1, ARID5B, ARMCX6, ATP1B2, ATXN10, BRAP, BZW1, C5, CCDC92, CHL1, COQ8A, CPS1, DCK, DCT, DFFB, DHRS2, DPT, DUSP4, EDDM3B, EPS8L2,
ERAL1, ETV6, EXTL3, FAIM, FBN1, FBXL12, FLJ42627, FRZB, GADD45B, GATA3, GMNN, GRN, HMGCS1, HPRT1, KLK13, LDAH, MNAT1, NIPSNAP1, NKAPD1, NR2E3, PPP1R14B, PRKCI, SLC2A6, SMAD3, SPDL1,
SSBP2, URI1, WNT7A, WSB2, XBP1, XK, ZPBP

Gene list: CPC006 HA1E 24H-temsirolimus [ci779]-10.0
